Gene list: CRCGN015_HEPG2_48H:F15
Species: Homo sapiens
Database: Harmonizome dataset Carcinogenome Chemical Perturbation Carcinogenicity Signatures
Description: benzoic acid, sodium 11.27 um perturbation at 48 h in HEPG2 (Carcinogenome)
Set type: small molecule perturbation
Association: gene-small molecule perturbation associations by differential expression of gene following small molecule perturbation
Measurement: gene expression by L1000 assay

Increased expression (36):
- TRIB1 (tribbles pseudokinase 1)
- RHEB (Ras homolog, mTORC1 binding)
- LRPAP1 (LDL receptor related protein associated protein 1)
- PSMB10 (proteasome 20S subunit beta 10)
- EZH2 (enhancer of zeste 2 polycomb repressive complex 2 subunit)
- PSMD3 (proteasome 26S subunit, non-ATPase 3)
- UBE2S (ubiquitin conjugating enzyme E2 S)
- IGF1R (insulin like growth factor 1 receptor)
- CASC3 (CASC3 exon junction complex subunit)
- CCNE1 (cyclin E1)
- TUBB2A (tubulin beta 2A class IIa)
- NUSAP1 (nucleolar and spindle associated protein 1)
- CD8A (CD8 subunit alpha)
- TMEM50A (transmembrane protein 50A)
- AARS1 (alanyl-tRNA synthetase 1)
- MED24 (mediator complex subunit 24)
- TUBB4B (tubulin beta 4B class IVb)
- BUB1B (BUB1 mitotic checkpoint serine/threonine kinase B)
- CD151 (CD151 molecule (Raph blood group))
- THTPA (thiamine triphosphatase)
- MYOD1 (myogenic differentiation 1)
- AKT1 (AKT serine/threonine kinase 1)
- REPS1 (RALBP1 associated Eps domain containing 1)
- SYNGAP1 (synaptic Ras GTPase activating protein 1)
- LRRC59 (leucine rich repeat containing 59)
- GSTZ1 (glutathione S-transferase zeta 1)
- FOSL1 (FOS like 1, AP-1 transcription factor subunit)
- DNTTIP2 (deoxynucleotidyltransferase terminal interacting protein 2)
- TMEM260 (transmembrane protein 260)
- TSPAN4 (tetraspanin 4)
- PLBD1 (phospholipase B domain containing 1)
- ITFG1 (integrin alpha FG-GAP repeat containing 1)
- APOBEC1 (apolipoprotein B mRNA editing enzyme catalytic subunit 1)
- MPDU1 (mannose-P-dolichol utilization defect 1)
- CDC45 (cell division cycle 45)
- FAM3C (FAM3 metabolism regulating signaling molecule C)

Decreased expression (56):
APOH, COG7, SLC5A6, FOXJ3, G3BP1, POLR3E, CXADR, LYRM1, PSMD10, MAPK13, HEBP1, LCMT1, UFM1, MTFR1, UBFD1, CNDP2, DCTN5, SCNN1B, SEC22B, PALB2, MED8, CAMLG, ARHGAP17, PROSER1, NGRN,
ASPHD1, THUMPD1, RPN1, NAGPA, SGF29, SMNDC1, CCL21, PEX13, PRCP, VPS33B, SAP30L, CSTF2, TXNL4B, RAB5B, TIGAR, SLC61A1, TSLIG3A, RNF40, COQ7, ZNF629, FLCN, CCNH, TOPBP1, TF, PDGFRL,
WDR3, DDIT4, UBR7, RFX5, APOA2, RPRD2
